Organism: Homo sapiens
Source: Enrichr library RNAseq Automatic GEO Signatures Human
Set type: genes differentially expressed between conditions of a GEO RNA-seq study

Up-regulated or higher (250):
ABCA7, ACIN1, ADGRV1, AJM1, AKAP17A, AKT2, ALPK3, ANKLE2, ANKRD13D, ANKRD9, ANKZF1, APBA3, ARHGAP27, ARHGAP45, ARHGEF4, ARID3A, ARNT2, ATN1, ATP11A, BAZ2A, BCL6, BCL9L, BICD2, BTNL9, C15orf40,
C1QTNF6, C8orf58, CARM1, CCDC183, CCL5, CDK2AP2, CEACAM19, CERCAM, CHAD, CHD2, CHD3, CHERP, CIC, CIMAP1B, CIZ1, CLASRP, CLCN6, CLDN9, CLIC3, CLTB, COL17A1, CORO2A, CRIP2, CST6, CTBP1,
CTD-2311M21.2, CXXC1, CYP8B1, DAB2IP, DGKZ, DHX38, DNAJB2, DNM2, DPY19L2P2, DVL1, DVL2, E4F1, ECEL1P2, EDF1, EFHD2, ELL, ENG, EP400, EXOC3, FAM120A, FAM219A, FBRSL1, FBXL16, FBXL19, FKBP8,
FLT1, FSTL3, GABRP, GAK, GATA3, GBA1LP, GFOD2, GLIS2, GMEB2, GNPTG, GOLGA3, GSE1, GTPBP1, GUK1, HCAR2, HDGF, HEMK1, HGS, HMGN3, HNRNPUL2-BSCL2, HSPB1, HTRA1, HTRA4, IER5L, IFNLR1,
INHA, INHBA, INTS1, INTS11, IRF2BPL, IRF3, ITPRID2, JUNB, JUP, KATNIP, KCTD11, KDM2A, KDM6B, KIF17, KIFC2, KMT2B, KMT2D, KRT19, LEP, LIMK1, LIN37, LMNTD2, LPCAT1, LSR, LTBP1,
MADCAM1, MAFG, MAMDC4, MAP3K9, MAPK13, MAPK8IP3, MAST4, MED13L, METTL21A, MGAT4B, MICAL3, MIF, MINK1, MNT, MPRIP, MROH1, MTMR11, MTSS2, MTX1LP, N4BP3, NECTIN4, NEURL1, NLRP2, PACSIN3, PHKA2,
PHLDA3, PHPT1, PHRF1, PIM3, PKM, PLAAT3, PLCXD1, PLEC, PLEKHM2, PNPLA6, POLG, POLR2H, POU5F2, PPME1, PPP1R12C, PPP1R15A, PPP1R16A, PPP2R3B, PROCR, PRPF3, PSMG3, PWWP2B, QSOX1, RAB25, RABL6,
RAD9A, RALGDS, RANBP10, RAPGEF1, RBBP8NL, RDH13, RHOF, RNASE4, RNF103-CHMP3, RNF167, RNF223, RP11-298A10.1, RP11-544M22.13, RP11-762I7.5, RPL23AP87, RXRA, SAMD4B, SART1, SBF1, SCARB1, SDF4, SETD1A, SF3A2, SFSWAP, SH3BP4,
SH3BP5, SH3BP5L, SH3GL1, SH3PXD2A, SHANK2, SIRT7, SLC16A3, SLC6A8, SLCO4A1, SNAI1, SRRM1, SRRM2, SRSF5, SSBP4, STK11IP, STX10, STX16, STX1A, SUPT5H, TAOK2, TARBP2, TECR, TEN1, TGFB1, TIPE1,
TJAP1, TMUB1, TNIP1, TNIP2, TPBG, TPRA1, TRAF2, TRIM58, TRIP10, TSC2, TUBA4A, U2AF2, UNK, USF2, VAC14, VPS37B, VWA1, WDR86, WDR90, YPEL4, ZBED10P, ZC3H18, ZNF384, ZNF692, ZSWIM4

Down-regulated or lower (250):
AASDHPPT, ABCD3, ABHD13, AGL, AGTPBP1, AHCYL2, ANTXR2, AP5M1, ARHGAP29, ARL13B, B3GNT2, BABAM2, BICC1, BIRC2, BMP6, BTF3L4, C5, CALHM5, CALM2, CAPZA1, CAPZA2, CCDC25, CCDC68, CD200R1, CDC23,
CDC42BPA, CFL2, CHURC1, CNRIP1, CPT2, CTSC, DCLRE1A, DDR2, DDX5, DLD, DLG2, DNAJC25-GNG10, DPH3, DPY19L1, ECHDC1, EFNA5, EIF3E, EMB, EPS15, ERC2, EXOC6, F13A1, FAM13B, FAM149B1, FAM89A,
FAM91A3P, FANCL, FBXL5, FBXO4, FERMT2, FGF10, FGF13, FIG4, FKTN, FPR1, FRMD4B, GASK1B, GCA, GCFC2, GCNT4, GGTA1P, GIPC2, GLCE, GNB4, GPCPD1, GPR34, GPR85, GSTA4, GTF2H5, GUCY1B1,
HECTD2, HMGN2, HNMT, IDH1, IDO1, IFT25, ING3, IPO8, ITGB8, ITPR1, JKAMP, KGD4, KIFAP3, KIFBP, KL, KPNA3, KRAS, LAMA2, LAMC1, LANCL1, LPAR1, LRP12, LRRC4, LYPLAL1, MAF,
MAP7D2, MAP9, MAT2A, MCTP2, MED14, MED21, MKKS, MNDA, MRC1, MRPS30, MT-CO3, MTERF3, MTX2, NAE1, NAP1L1, NDUFB5, NFATC2, NFE2L3, NR2C1, NUDCD1, NUP42, OMA1, ORC5, ORMDL1, PARL,
PCGF5, PDE3B, PDPN, PEX11B, PGGT1B, PHKB, PIWIL4, PKD2, PLRG1, PMPCB, POT1, PPM1L, PPP1R12B, PPP2R3C, PRDX3, PRKACB, PRKG1, PRMT9, PROM1, PROS1, PSMA1, PSMA4, PTPN9, PXK, QTMAN,
RAB11A, RALYL, RANBP17, RAP1GDS1, RAP2A, RAPH1, RB1, RBBP4, RBBP7, RBIS, RBMS3, RBPJ, RESF1, RETREG1, RFLNB, RHOQ, RMDN1, RNF138, RNF152, RP11-314A20.1, RP11-34P13.15, RPAP3, RTCA, SAR1A, SATB1,
SCFD1, SCN7A, SCN9A, SCP2, SDHD, SEL1L3, SELENOP, SEMA6D, SEPSECS, SGCB, SH3BGRL, SH3BGRL2, SLAMF1, SLC16A10, SLC26A2, SLC35A1, SLC35D1, SLC40A1, SLC8A1, SLC9A9, SMARCAD1, SMIM19, SMIM30, SNX18, SNX2,
SNX4, SORBS2, SPATA6, SPRED1, SPRY2, SRP9, SRPX, STK17B, STXBP6, SUB1, SYCP2, SYNJ2BP, SYTL5, TCAF1, TCAIM, TIMM9, TLE4, TLR7, TMBIM4, TMEM236, TMEM245, TMEM60, TMX3, TP53INP2, TPK1,
TRMT5, TRPC6, UACA, UBE2G1, UBE2N, UBLCP1, UQCRB, UQCRC2, USP14, UST, VANGL2, VPS29, WDR75, WLS, ZBED11, ZNF10, ZNF25, ZNF271P, ZNF37A, ZNF439, ZNF440, ZNF443, ZNF559, ZNF780B, ZSWIM7

Gene set: Pregnancies Intrauterine Iugr Pe GSE114691 1
Study: GSE114691
